CTCF SIRNA HEK293 HUMAN GSE44267 RNASEQ DOWN
Homo sapiens, ChEA3 benchmark signatures

Content: genes that go down after a single transcription factor is knocked out, knocked down or overexpressed (GEO study)

Genes (384):
AAK1, AARS2, ACADVL, ACIN1, ACLY, ACSL4, ACTG1, ACTN4, ACTR2, ADAR, ADD2, AFDN, AFF4, AKAP12, ALDOA, ANKRD11, ANKRD52, AP3D1, APLP2, APP, APPL1, ARCN1, ARHGDIA, ARL5B, ASH1L,
ATG9A, ATN1, ATP11C, ATP2A2, ATP5IF1, ATP8B2, BAG6, BAZ2A, BCAT1, BIRC6, BLOC1S6, BRD2, BRD4, BZW1, CA2, CALD1, CALM3, CALR, CAMSAP2, CANX, CAP1, CAPN15, CAPN2, CAPRIN1, CARNMT1,
CBS, CBX5, CBX6, CCDC47, CCT3, CDC42SE1, CDK16, CHD1L, CHD4, CHML, CIZ1, CKAP2, CPSF1, CREBBP, CREBZF, CSNK1E, CTCF, CTSD, CTTN, CUL5, DBN1, DCTN1, DCXR, DDX17, DDX24,
DDX3X, DEF8, DENND4B, DEPDC1, DFFA, DGCR2, DHFR, DHX30, DHX33, DICER1, DIDO1, DMKN, DNAJA1, DNAJC10, DNM1, DNMT1, DPH3, DROSHA, DST, DUS1L, DYNC1H1, EDF1, EEF1A2, EIF1AX, EIF3B,
EIF3C, EIF4EBP2, EIF4G1, EIF5B, ENAH, EP400, EWSR1, EXOC7, FADS1, FAM50A, FAR1, FBXW5, FKBP10, FLNA, FLT4, FOXK1, FOXRED2, FTL, FUBP3, GBF1, GCLM, GLUD1, GMFB, GOLGA3, GOT2,
GPR180, GSE1, GSTP1, GTF3C1, GUK1, GYS1, HCFC1, HELLS, HERC2P2, HIGD1A, HMGN1, HNRNPDL, HNRNPH1, HNRNPU, HNRNPUL1, HP1BP3, HSP90B1, HSPA1A, HSPA1B, HSPA5, HSPA8, HSPH1, HUWE1, HYOU1, ICMT,
IFNAR1, INTS1, IPO11, IRS4, JPT2, KDELR1, KDM5C, KIAA1143, KIF1A, KIF3A, KIF5B, KLC1, KMT2D, LAMC1, LARP1, LBR, LCOR, LENG8, LPGAT1, LRRC58, LRRC59, LRRFIP1, LZTR1, MACF1, MAGT1,
MAP1B, MAP4K4, MAP7D1, MARK2, MATR3, MAVS, MAZ, MCFD2, MCM10, MCM3AP, MCM5, MDC1, MDN1, MED23, MEGF8, MGAT4B, MIPOL1, MKI67, MLEC, MMGT1, MRI1, MRPL42, MRPS2, MT-ND1, MT-ND4L,
MTA2, MTHFD1, MTHFD2, MTOR, MTR, MTRNR2L1, MTRNR2L11, MTRNR2L12, MTRNR2L6, MTRNR2L8, MYH10, MZT2B, N4BP2, NAA10, NAA50, NAP1L4, NDUFAF3, NEDD4, NEMF, NFAT5, NOC2L, NOLC1, NOMO1, NOMO2, NOP14,
NPIPB5, NSMCE4A, NSMF, NSUN2, NT5DC2, NUCKS1, NUCLEOLIN, NUP210, OCRL, P3H1, PA2G4, PABIR2, PAFAH1B1, PAK2, PBRM1, PCBP1, PCBP2, PDIA4, PDS5A, PHF6, PIK3R2, PKN3, PLEC, PLOD3, PLS3,
PMPCA, PNISR, PNN, PNPLA2, POLR2J3, POLR3A, PPEF2, PPM1F, PRKAR1A, PRPF40A, PRPF8, PRR14, PRRC2A, PRRC2B, PRRC2C, PSMD2, PTBP1, PTMA, PTP4A1, PTPN18, RABL6, RAD23B, RANBP2, RBM8A, RCN1,
RECQL4, RNF187, RNF40, RO60, RPAP2, RPL15, RPL28, RPL36AL, RPRD1A, RRBP1, RRP1B, RTN4, RUSC1, RUVBL2, S100A9, SACS, SAFB, SAPCD2, SART1, SCAF1, SCAF11, SCAF8, SELENOI, SEPTIN9, SERBP1,
SETD1A, SF3B2, SFPQ, SFXN1, SH3PXD2A, SLC16A1, SLC1A5, SLC25A22, SLC25A5, SLC35B4, SLC39A1, SLC39A14, SMARCC2, SMC1A, SNRNP200, SNRNP70, SOD1, SON, SPAG9, SPEN, SPTAN1, SPTBN1, SQSTM1, SRP9, SRPRA,
SRRM1, SRRM2, SRRT, SRSF11, SRSF4, SRSF6, SRSF9, SSR1, SSRP1, SUPT6H, SYMPK, TACC3, TAOK1, TAOK2, TBC1D9B, TCF7L1, TGFB1, THOC2, TMEM245, TMEM45A, TMPO, TMX1, TNKS2, TNRC6A, TOR1AIP2,
TPGS2, TRIP12, TRRAP, TSC2, TSPAN3, TSPYL1, TTYH3, TUBA1C, TUBB4B, TUBG1, UBA1, UBC, UBE2G2, UBE2M, UBQLN1, UCHL5, UHMK1, USP9X, VARS1, VCP, VPS13C, YBX1, YBX3, ZC3H18, ZC3H7B,
ZDHHC5, ZFHX3, ZNF276, ZNF512B, ZNF664, ZNF768, ZRANB2, ZZEF1, ZZZ3
